Organism: Rattus norvegicus
Source: Enrichr library TG GATES 2020
Set type: genes differentially expressed in rat or human cells and tissues after a compound
Resource: https://toxico.nibiohn.go.jp/english/

Genes (156):
Cd5l, Lilra5, Glipr1, Dact2, Coq8a, Fnip1, Rarres1, Scd, Cyba, Atp8a1, Prune2, Rac2, Csgalnact1, Hnrnpu, Arhgdib, Apol7a, Lcp1, Meox2, Cyp4a8, Arhgap9, Gask1b, Clec4a1, C1qc, PRSS43, Cyyr1,
Ccnd1, Etfrf1, Creg1, Stk10, Marcks, Gbp2, Fyn, Fyb1, Pnma1, Slc35c2, Itgb2, Sh3bgrl3, Rnf141, Arhgap26, Coro1a, Ccl5, Slfn3, Hck, Gzma, Fgl2, Capg, Clec4a3, LOC100910973, Ugt2b1, Stat3,
Iqgap1, Dram1, Timm8a1, Laptm5, Cotl1, Ptgs1, Hopx, Eif4e3, Axl, Cd38, Msn, Tyrobp, Pak1, Dpysl2, TRIM34B, Prss32, Tnfrsf1a, Slc8a1, Lgals3, Slc4a1, Eeig2, Pira2, Pnn, Camk2d, Arrb2,
Ccl6, Galnt4, Ddx60, Cd53, Prkcb, Cenpf, Wipf1, Ly86, Arhgap30, Ctps1, Enc1, Pou6f1, Siglecf, Hpgds, Actn1, Zswim6, Rassf4, Il1r1, Cyfip2, Rnasel, Ms4a6a, Fcgr1a, Adh4, Pla2g4a, Lgmn,
Flii, Emp1, Plek, Plau, LOC100911030, Rsad2, Mt2, Igtp, Ccdc167, Angptl4, Cd68, Cd200r1l, Reps2, Il13ra2, Ptprm, Tnfaip8l2, Rcan2, Slc28a2, Fcer1g, Ca3, 6430548M08Rikl, Akr1b15, Fgr, Hycc2, Gpnmb,
Ccl3, Ptafr, Anxa3, Il18, Paqr8, Esm1, Ap1s2, C5ar1, Clec9a, Por, Slpi, Got1, C1qb, Nectin2, Adgre1, Dhrs7, Sorl1, Itgal, Ptprc, Pdia5, Timp3, Tlr8, Ly6e, Cav2, Csf1r,
Ildr2, Rbm39, Pycard, Pltp, Kif23, Il1b

Gene set: 9hr cyclophosphamide
